HDAC1 KD human GSE22366 sample 1411
Homo sapiens, Enrichr library Gene Perturbations from GEO

Study: GSE22366
Set type: genes differentially expressed after knockdown, knockout, mutation or overexpression of the named gene
Resource: http://www.ncbi.nlm.nih.gov/geo/

Up-regulated or higher (324):
TPSAB1, ESYT1, PFN1, PNMA1, ARF4, PRKAR1A, FCGR2A, PLEK2, HSD17B12, ACAT2, GLA, EBP, PAM, TMEM127, SLC2A3, AKR1C2, MS4A3, RSAD2, RAP2C, SH3BGRL3, CYP1B1, DYNLRB1, TMEM41B, SLC20A1, FDFT1,
ARPC5, ACTG1, HBG2, C3AR1, MANF, CD55, DUSP5, ARPC2, ARPP19, LOC728830, CAP1, PIK3CB, MLLT11, ENO2, DAPK1, LCP2, BTBD1, CYP51A1, PRKCB, RAC2, CAPG, SDCBP, LOC387820, ABCC4, FAH,
MPO, PKM, ATP1B3, HPGDS, BTG1, GPR137B, LAMP1, HEXB, TNS3, ANXA2P2, IER2, CMTM6, VWA5A, ERO1A, CD63, CELF2, NME1-NME2, LGALS1, LYPLA1, TARP, MSN, CLDND1, SLC7A5, LAPTM4B, IRGQ,
LDHA, ARL4A, MARCHF3, TXNRD1, PFKP, AHNAK, VDAC2, ADAMTS3, CD9, SLC7A11, IFITM2, RNASE2, PLP2, SLC30A5, ALDH1A2, DSTN, BTN3A2, SLC27A2, LCP1, NTS, POLR1D, WSB2, DOCK10, ID2, MAK16,
GFI1, FLNA, JUND, EPS8, DBI, RNASE3, MIR22HG, EREG, LOC643576, CDKN1A, CORO1C, PTGS1, CCNB1IP1, COQ10B, KIT, MPP1, CD69, BEX1, ACOT9, SLC35B1, PMP22, CREB3L2, ATP11B, CDC25B, TPM4,
LITAF, IFITM3, PTGS2, GMFG, IQGAP1, HBD, CLC, CSK, HMGCS1, GATA2, HMGA2, CDC42EP3, HBBP1, VAMP8, PRDX6, ALDOA, LXN, RTN4, DERL2, PHC1, M6PR, RAB6C, AKR1B1, MORF4L2, HIF1A,
LPIN1, CD52, SYNE3, IL1RN, HMGN4, HBE1, RAB13, GLRX2, GALNT1, EMC7, ENO1, TUFT1, CTSL, AMIGO2, TXN, MAPK6, CEP55, INSIG1, SLC25A32, SFXN3, ATP6V1B2, PSMB7, S100A11, GMPR, MFSD1,
AKR1C1, FAM117A, MAPKAPK3, CLIC1, S100A11P1, MAP2K3, RALA, FTH1, TMBIM1, CELA2A, EMP3, EXOSC9, LRRC59, CAVIN1, H3-3B, ATP2A2, IL1B, PDIA4, DPYSL2, TOR3A, HMGCR, S100A10, LIF, CBFB, DEFA3,
SEPTIN10, HSPA5, FDPS, TPST2, PSMD13, DECR1, TIMP3, TPSB2, GPR65, COX17, TCIRG1, FCER1A, CSTA, CALB1, PSME4, LAPTM5, CCND3, THUMPD1, IL2RG, ID2B, ARHGAP25, ANXA1, SH2B3, B4GALT5, FAM111A,
RAP1B, HEY1, ACSL4, LOC652993, AXL, ACTR3, MOB3B, HIGD1A, RRN3, EHD2, LAT, EMC3, MRPL16, EID1, SARAF, TRPV2, CFL1, SEC23A, ADPGK, PHLDA1, LGALS3, CA2, S100A6, GSTO1, MAFF,
WDR44, TAGLN2, MED23, PROS1, SAMSN1, MSMO1, CH25H, TBC1D4, CLEC2B, DHCR24, KLF10, IDI1, ANXA2, SQLE, CTSB, TMSB10, TOR4A, PIP4K2C, CRYZ, HSPH1, UCK2, IMPA1, HPGD, TCN1, ECM1,
SLC25A5, SELENOT, CTR9, PYGL, CSF2RB, SLC38A2, PPFIBP1, SRP19, ABLIM1, TMEM50A, EGR1, GK, HTATIP2, CCRL2, SPRY2, CHST2, PALM2AKAP2, CCL2, VIM, SEC11A, MYL12B, CD53, RNF7, TUBA1A, CSTB,
ATP6V0B, SPN, TJP2, COL15A1, PRG2, MINPP1, SGK1, ARL8B, CNIH1, PPIB, SACM1L, SLC43A3, VAT1, TUBA4A, CEACAM8, STK26, GPD1L, VAPA, BLCAP, YES1, PTPRC, IER3, STOM, TIMP1

Down-regulated or lower (276):
ACAT1, ADAR, ADD2, AHSP, AKR1C3, ALAD, ALDH1A1, AMMECR1, ANKRD27, ANP32A, AREL1, ARHGAP19, ARMCX6, ASH2L, ASNS, ATP5IF1, ATP5MC1, ATP5MF, ATP5PB, ATP7B, AZIN1, BCL11A, BLVRA, BLVRB, C5orf15,
CALM3, CAND2, CAST, CAT, CBX5, CCNB2, CCNE1, CCNG1, CCT6A, CD74, CDC7, CDH1, CDK2AP1, CENPU, CHPT1, CKAP2, CKS2, CNOT6, CNP, COPS3, COQ8A, COX6A1, CRYBG1, CSDE1, CST7,
DAAM1, DAZAP2, DCAF6, DCP2, DENND10, DENND2D, DHFR, DLGAP5, DTL, ECH1, EIF3A, EIF4A2, EPB42, EPCAM, EPOR, EPS15, ERBIN, ERMAP, FAM114A2, FBXO7, FECH, FUCA1, FUT1, GAR1, GINS1,
GLCE, GLIPR1, GLRX, GLRX5, GSTK1, GTF2IP1, GUSB, GUSBP1, GYPB, GYPC, HADH, HAGH, HAUS4, HBA1, HBA2, HDAC1, HEBP1, HINT1, HLA-DMB, HLA-DPA1, HLA-DPB1, HLA-DRA, HLA-DRB1, HLA-DRB3, HLTF,
HMBS, HMGB1, HMGB2, HNRNPAB, HPRT1, HPS4, IARS1, IGF2BP2, ILF2, IRF6, ITGA4, KIAA0485, KLF1, LAP3, LBH, LHFPL6, LMO2, LOC644617, LOC653972, LOC728844, LRRC47, LYZ, MACIR, MAD2L1, MARCHF8,
MCM4, METAP1, METAP2, MGST3, MKNK2, MMADHC, MORC3, MPC2, MREG, MRPL35, MRPS10, MRPS17, MRTFB, MT1X, MT2A, MYH10, MYL4, NDUFA9, NDUFB11, NDUFB5, NEMP1, NIPSNAP2, NME4, NSA2, NUCB2,
NUP210, NUP37, OAT, OSBPL8, PANK2, PCLAF, PCNA, PDHA1, PEDS1-UBE2V1, PFKM, PISD, PMPCB, PNPO, POLE2, PPBP, PPIH, PPOX, PPP3CA, PRDX2, PRKAR2B, PRPS2, PSMA1, PSMD5, PSME1, PSPH,
RACGAP1, RAP2B, RBM7, RBMX, RBX1, RCN1, REPS2, REXO2, RFWD3, RNF138, RPL11, RPL12, RPL13AP6, RPL14, RPL14P1, RPL17, RPL18A, RPL21P119, RPL29, RPL3, RPL32, RPL36, RPL36A, RPL37A, RPL3P7,
RPL6, RPL7A, RPLP0, RPS15A, RPS17, RPS18, RPS19, RPS2, RPS27, RPS27L, RPS3A, RPS4X, RPS5P8, RUVBL2, S100A4, SCML2, SDHA, SDHAP1, SELENOP, SERINC5, SH3BGRL, SLC25A15, SLC30A1, SLC66A2, SMS,
SOD1, SPTA1, SRI, STAU1, SULT1A1, SULT1A3, SYNGR1, SYPL1, TACC1, TAF9, TARBP1, TCEA1, TCERG1, TFDP1, TFRC, TGS1, TM2D3, TM7SF3, TMEM14A, TMEM14B, TOP2A, TP53, TPGS2, TPRKB, TRIB2,
TRIM69, TRIT1, TRMT5, TSPAN13, TTC13, TTLL12, TUBB, UBB, UNG, UQCRB, UQCRC2, UQCRFS1, USP15, USP24, VBP1, VDAC3, VPS26A, VRK1, WDHD1, WDR41, WEE1, XK, XPOT, ZDHHC14, ZFP36L2,
ZSCAN16
